CPC017 MCF7 6H-wortmannin-10.0
Homo sapiens, Enrichr library LINCS L1000 Chem Pert

Set type: genes differentially expressed after treatment with a drug or compound
Resource: https://clue.io/

Up-regulated or higher (74):
- AAK1 (AP2 associated kinase 1)
- ABR (ABR activator of RhoGEF and GTPase)
- ADCY3 (adenylate cyclase 3)
- ADH5 (alcohol dehydrogenase 5 (class III), chi polypeptide)
- ANGPT2 (angiopoietin 2)
- BCL7C (BAF chromatin remodeling complex subunit BCL7C)
- BIRC2 (baculoviral IAP repeat containing 2)
- BLK (BLK proto-oncogene, Src family tyrosine kinase)
- C6orf62 (chromosome 6 open reading frame 62)
- CACNA1D (calcium voltage-gated channel subunit alpha1 D)
- CALU (calumenin)
- CAMK2B (calcium/calmodulin dependent protein kinase II beta)
- CAPN1 (calpain 1)
- CAPN10 (calpain 10)
- CCKBR (cholecystokinin B receptor)
- CCNA2 (cyclin A2)
- CCND2 (cyclin D2)
- CCT6A (chaperonin containing TCP1 subunit 6A)
- CEP76 (centrosomal protein 76)
- CLASP2 (cytoplasmic linker associated protein 2)
- CLEC4A (C-type lectin domain family 4 member A)
- CSNK1A1 (casein kinase 1 alpha 1)
- CUL4B (cullin 4B)
- CYLD (CYLD lysine 63 deubiquitinase)
- DCAF11 (DDB1 and CUL4 associated factor 11)
- DHRS12 (dehydrogenase/reductase 12)
- DNTTIP2 (deoxynucleotidyltransferase terminal interacting protein 2)
- DSTNP2 (DSTN pseudogene 2)
- DUSP7 (dual specificity phosphatase 7)
- DYRK4 (dual specificity tyrosine phosphorylation regulated kinase 4)
- EBP (EBP cholestenol delta-isomerase)
- EI24 (EI24 autophagy associated transmembrane protein)
- EIF1AX (eukaryotic translation initiation factor 1A X-linked)
- ELAC2 (elaC ribonuclease Z 2)
- ENTREP3 (endosomal transmembrane epsin interactor 3)
- ESR1 (estrogen receptor 1)
- ETV2 (ETS variant transcription factor 2)
- FBXO9 (F-box protein 9)
- FDFT1 (farnesyl-diphosphate farnesyltransferase 1)
- FRS2 (fibroblast growth factor receptor substrate 2)
- GATA2 (GATA binding protein 2)
- GCLC (glutamate-cysteine ligase catalytic subunit)
- GGCX (gamma-glutamyl carboxylase)
- GLRX (glutaredoxin)
- GNAI3 (G protein subunit alpha i3)
- GPER1 (G protein-coupled estrogen receptor 1)
- GRIK1 (glutamate ionotropic receptor kainate type subunit 1)
- GTF2H3 (general transcription factor IIH subunit 3)
- GZMH (granzyme H)
- H2BC4 (H2B clustered histone 4)
- H2BC8 (H2B clustered histone 8)
- HIGD1B (HIG1 hypoxia inducible domain family member 1B)
- HIGD2A (HIG1 hypoxia inducible domain family member 2A)
- HK1 (hexokinase 1)
- HOXD11 (homeobox D11)
- HTRA2 (HtrA serine peptidase 2)
- IDUA (alpha-L-iduronidase)
- INTS1 (integrator complex subunit 1)
- ITGB1BP1 (integrin subunit beta 1 binding protein 1)
- ITGB2 (integrin subunit beta 2)
- MARS1 (methionyl-tRNA synthetase 1)
- NCAPD2 (non-SMC condensin I complex subunit D2)
- NMI (N-myc and STAT interactor)
- NTRK2 (neurotrophic receptor tyrosine kinase 2)
- ODR4 (odr-4 GPCR localization factor homolog)
- PDLIM2 (PDZ and LIM domain 2)
- PPP2R5B (protein phosphatase 2 regulatory subunit B'beta)
- PRDM16 (PR/SET domain 16)
- SORBS3 (sorbin and SH3 domain containing 3)
- STX1A (syntaxin 1A)
- TAOK2 (TAO kinase 2)
- TLCD3A (TLC domain containing 3A)
- TRIM13 (tripartite motif containing 13)
- ZNF33B (zinc finger protein 33B)

Down-regulated or lower (48):
- GPRC5B (G protein-coupled receptor class C group 5 member B)
- CSRP2 (cysteine and glycine rich protein 2)
- BEX4 (brain expressed X-linked 4)
- MRPL19 (mitochondrial ribosomal protein L19)
- COBLL1 (cordon-bleu WH2 repeat protein like 1)
- IGFBP1 (insulin like growth factor binding protein 1)
- FBXO9 (F-box protein 9)
- FKBP4 (FKBP prolyl isomerase 4)
- TIMM9 (translocase of inner mitochondrial membrane 9)
- CYLC1 (cylicin 1)
- HSP90AB1 (heat shock protein 90 alpha family class B member 1)
- MOG (myelin oligodendrocyte glycoprotein)
- ATXN7L1 (ataxin 7 like 1)
- DSCC1 (DNA replication and sister chromatid cohesion 1)
- BSPRY (B-box and SPRY domain containing)
- ITGA2B (integrin subunit alpha 2b)
- SESN1 (sestrin 1)
- CLTB (clathrin light chain B)
- KLHL21 (kelch like family member 21)
- CROCC (ciliary rootlet coiled-coil, rootletin)
- DBH (dopamine beta-hydroxylase)
- GFRA2 (GDNF family receptor alpha 2)
- FPGT (fucose-1-phosphate guanylyltransferase)
- DPF2 (double PHD fingers 2)
- ARHGAP25 (Rho GTPase activating protein 25)
- COG7 (component of oligomeric golgi complex 7)
- HS3ST1 (heparan sulfate-glucosamine 3-sulfotransferase 1)
- PCLAF (PCNA clamp associated factor)
- NUSAP1 (nucleolar and spindle associated protein 1)
- IFNA2 (interferon alpha 2)
- NMT1 (N-myristoyltransferase 1)
- TMEM242 (transmembrane protein 242)
- ZNF586 (zinc finger protein 586)
- FGA (fibrinogen alpha chain)
- AKR1C1 (aldo-keto reductase family 1 member C1)
- URI1 (URI1 prefoldin like chaperone)
- APEH (acylaminoacyl-peptide hydrolase)
- GABRE (gamma-aminobutyric acid type A receptor subunit epsilon)
- EXTL3 (exostosin like glycosyltransferase 3)
- CENPM (centromere protein M)
- GABPA (GA binding protein transcription factor subunit alpha)
- CDH19 (cadherin 19)
- LPGAT1 (lysophosphatidylglycerol acyltransferase 1)
- DPP6 (dipeptidyl peptidase like 6)
- COL11A2 (collagen type XI alpha 2 chain)
- FAM13A (family with sequence similarity 13 member A)
- ABHD2 (abhydrolase domain containing 2, acylglycerol lipase)
- HSPH1 (heat shock protein family H (Hsp110) member 1)
